# CPC017 HT29 6H-cycloheximide-10.0

Organism: Homo sapiens
Source: Enrichr library LINCS L1000 Chem Pert
Set type: genes differentially expressed after treatment with a drug or compound
Resource: https://clue.io/

Up-regulated or higher (177):
RAC2, HLF, ECH1, TRAPPC11, GINS2, CACNG4, CPS1, HFE, AMPD1, NALF1, PPP1CC, INKA2, CLDN7, ARHGAP33, FGF5, STUM, HIC2, RASA1, ATXN2L, ARHGEF3, TAF1A, C1QA, PRCP, RFC5, FDFT1,
AMDHD2, AQP1, PAN2, CA14, CRELD2, ATP11A, BRF2, LAP3, DDX28, SPACA9, BGN, CCDC59, ATP2B3, FOXC2, CA4, BAP1, HGD, CYP3A7, EI24, TCERG1, HIRA, SKP1, ATP2B1, EN1, CPS1-IT1,
CACNA1G, PKP3, HNF4G, KLHL21, CYLD, PPIL2, NUDT21, IL4R, ATP2B4, ASIC2, ARG2, CREB1, POLR1C, CENPS, ATG9A, BAHCC1, B9D2, CCR2, DKK3, CKB, CA5BP1, ABCA5, CDKN2A, CEBPD, CFH,
UTP14A, PPP6C, RHOA, BTN2A2, NPR2, PRKAR1B, B4GALNT1, GPR22, RAD50, ARPC4, CCL25, SZRD1, DYRK2, H2BC4, NOS3, FAM149B1, GYPA, ADCYAP1, NFIB, ATP13A3, AP2S1, TMEM106C, EPB41L2, DUSP5, TRIM13,
ATP1A1, SYK, DSG2, CHD8, TP53BP1, CA6, AK2, ARHGEF2, CCL19, GLP2R, CD44, ODR4, HOMER2, SH3BP5, ARHGAP35, BCLAF1, ACTL7B, HDAC6, CHST3, OGFOD3, NABP1, ANGPTL2, CEP83, CHI3L1, GLRX3,
AASS, SPAG7, DPM2, HEMK1, DYNLL1, COPZ2, ANKRA2, CHD1L, EDEM3, CCND2, GYS1, OXSR1, MTCL1, GTF2E2, VWA7, APOE, JPT2, SORBS3, EVI5, HDC, ELOC, FAM174C, ATAD3A, ARHGAP28, CACNG5,
EPS8L1, CTBP1, DGCR11, GPR107, BECN1, BCL7C, GARRE1, AIRIM, CDON, DCTD, C1QB, CTTN, SLC37A4, APEH, CARMIL1, CYTH1, GABRG2, FAM153A, CDK12, AMPD2, ATP2A3, C11orf71, RHOV, C1orf116, BAG4,
P4HA2, ATP2C1

Down-regulated or lower (124):
- OR10J1 (olfactory receptor family 10 subfamily J member 1)
- SLC38A7 (solute carrier family 38 member 7)
- PCLAF (PCNA clamp associated factor)
- DMAC2L (distal membrane arm assembly component 2 like)
- FZD9 (frizzled class receptor 9)
- HOXD10 (homeobox D10)
- HSPH1 (heat shock protein family H (Hsp110) member 1)
- REEP4 (receptor accessory protein 4)
- DBR1 (debranching RNA lariats 1)
- GART (phosphoribosylglycinamide formyltransferase, phosphoribosylglycinamide synthetase, phosphoribosylaminoimidazole synthetase)
- INF2 (inverted formin 2)
- CASP3 (caspase 3)
- LDLRAP1 (low density lipoprotein receptor adaptor protein 1)
- CCN1 (cellular communication network factor 1)
- ZP2 (zona pellucida glycoprotein 2)
- H3C12 (H3 clustered histone 12)
- RFX1 (regulatory factor X1)
- PLSCR2 (phospholipid scramblase 2)
- DDX47 (DEAD-box helicase 47)
- ATXN1 (ataxin 1)
- DKC1 (dyskerin pseudouridine synthase 1)
- SLC29A1 (solute carrier family 29 member 1 (Augustine blood group))
- ATP2C1 (ATPase secretory pathway Ca2+ transporting 1)
- POLR1HASP (POLR1H antisense, pseudogene)
- PAK6 (p21 (RAC1) activated kinase 6)
- BMAL1 (basic helix-loop-helix ARNT like 1)
- RIMS2 (regulating synaptic membrane exocytosis 2)
- OGT (O-linked N-acetylglucosamine (GlcNAc) transferase)
- CTSD (cathepsin D)
- DAXX (death domain associated protein)
- EDA2R (ectodysplasin A2 receptor)
- PRX (periaxin)
- SERPINB13 (serpin family B member 13)
- HUS1 (HUS1 checkpoint clamp component)
- NRAS (NRAS proto-oncogene, GTPase)
- CRISP2 (cysteine rich secretory protein 2)
- SLC30A10 (solute carrier family 30 member 10)
- PSMD10 (proteasome 26S subunit, non-ATPase 10)
- EPOR (erythropoietin receptor)
- PLP1 (proteolipid protein 1)
- SRC (SRC proto-oncogene, non-receptor tyrosine kinase)
- HLF (HLF transcription factor, PAR bZIP family member)
- TGM2 (transglutaminase 2)
- NPEPL1 (aminopeptidase like 1)
- IFT122 (intraflagellar transport 122)
- STAT5B (signal transducer and activator of transcription 5B)
- MEIS3P1 (Meis homeobox 3 pseudogene 1)
- DOCK6 (dedicator of cytokinesis 6)
- ZPBP (zona pellucida binding protein)
- PFKL (phosphofructokinase, liver type)
- CTSL (cathepsin L)
- FAM174B (family with sequence similarity 174 member B)
- PTMA (prothymosin alpha)
- PPP1R14B (protein phosphatase 1 regulatory inhibitor subunit 14B)
- CDK10 (cyclin dependent kinase 10)
- WSB2 (WD repeat and SOCS box containing 2)
- EML3 (EMAP like 3)
- MTMR7 (myotubularin related protein 7)
- ICAM3 (intercellular adhesion molecule 3)
- EGFR (epidermal growth factor receptor)
- PCM1 (pericentriolar material 1)
- ZNF839 (zinc finger protein 839)
- PLXNA1 (plexin A1)
- SPPL2B (signal peptide peptidase like 2B)
- WNT7A (Wnt family member 7A)
- BRD3OS (BRD3 opposite strand)
- SIKE1 (suppressor of IKBKE 1)
- IGSF3 (immunoglobulin superfamily member 3)
- RFC2 (replication factor C subunit 2)
- GUCA1A (guanylate cyclase activator 1A)
- ERBB3 (erb-b2 receptor tyrosine kinase 3)
- ZNF93 (zinc finger protein 93)
- NCR3 (natural cytotoxicity triggering receptor 3)
- HFE (homeostatic iron regulator)
- RREB1 (ras responsive element binding protein 1)
- ZNHIT1 (zinc finger HIT-type containing 1)
- SOX11 (SRY-box transcription factor 11)
- RFPL2 (ret finger protein like 2)
- SSTR3 (somatostatin receptor 3)
- SERPINB3 (serpin family B member 3)
- DPF2 (double PHD fingers 2)
- CYP2E1 (cytochrome P450 family 2 subfamily E member 1)
- HBS1L (HBS1 like translational GTPase)
- ECEL1 (endothelin converting enzyme like 1)
- RGS5 (regulator of G protein signaling 5)
- BBS7 (Bardet-Biedl syndrome 7)
- PODXL (podocalyxin like)
- SLC22A1 (solute carrier family 22 member 1)
- RPA1 (replication protein A1)
- PLXNB1 (plexin B1)
- CRYBB1 (crystallin beta B1)
- ZRSR2 (zinc finger CCCH-type, RNA binding motif and serine/arginine rich 2)
- HLTF (helicase like transcription factor)
- SPINK2 (serine peptidase inhibitor Kazal type 2)
- ZSCAN12 (zinc finger and SCAN domain containing 12)
- LHFPL6 (LHFPL tetraspan subfamily member 6)
- PIGF (phosphatidylinositol glycan anchor biosynthesis class F)
- ATRN (attractin)
- AP3S2 (adaptor related protein complex 3 subunit sigma 2)
- RFX5 (regulatory factor X5)
- PTK2 (protein tyrosine kinase 2)
- FOXO4 (forkhead box O4)
- IL6 (interleukin 6)
- FHL1 (four and a half LIM domains 1)
- TM2D3 (TM2 domain containing 3)
- SPRED2 (sprouty related EVH1 domain containing 2)
- MNAT1 (MNAT1 component of CDK activating kinase)
- MAP2K2 (mitogen-activated protein kinase kinase 2)
- DTYMK (deoxythymidylate kinase)
- NBR1 (NBR1 autophagy cargo receptor)
- GULP1 (GULP PTB domain containing engulfment adaptor 1)
- COPB2 (coat protein complex I subunit beta 2)
- EIF1 (eukaryotic translation initiation factor 1)
- HOXD11 (homeobox D11)
- SOD2 (superoxide dismutase 2)
- GPR135 (G protein-coupled receptor 135)
- CENPC (centromere protein C)
- RPL18 (ribosomal protein L18)
- BMP1 (bone morphogenetic protein 1)
- SLC38A6 (solute carrier family 38 member 6)
- TGM1 (transglutaminase 1)
- JMJD6 (jumonji domain containing 6, arginine demethylase and lysine hydroxylase)
- CRY2 (cryptochrome circadian regulator 2)
- SYNRG (synergin gamma)
